LJP005 MCF10A 3H-SU-11274-10
Homo sapiens, Enrichr library LINCS L1000 Chem Pert

Set type: genes differentially expressed after treatment with a drug or compound
Resource: https://clue.io/

Up-regulated or higher (19):
BACE2, BLNK, CD36, DCLK1, DMBT1, DNAJB1, DYNLT3, FBN2, FHL1, H2BC12, MFAP5, NEBL, REG3A, TFF1, TFF3, TIMM22, TSPAN7, VNN1, ZDHHC11

Down-regulated or lower (46):
AREG BCL6 BEX1 C7 CAMK2N1 CCK CEACAM6 CES1 COL4A5 CST7 CSTA CXCL13 DNAJA3 DUSP6 EPHA3 GAS1 HCAR3 HPGD IGFBP2 JAK1 KRT13 LTF MEIS2 MMP9 MYLK
NELL2 NIBAN1 NKG7 PFKFB3 PLTP PTGDS PTN RPL39L SELENOP SERPING1 SFRP1 SNAP25 SPP1 STMN2 SYT1 TBX2 TFAP2B TNFSF10 TSPAN8 WNT5A ZFP36L1
